Organism: Homo sapiens
Source: ChEA3 benchmark signatures
Content: genes that go up after a single transcription factor is knocked out, knocked down or overexpressed (GEO study)

Genes (318):
CMTM2 BLM TDRD9 EAF1 LRRC8B KLRC4 POM121L10P SCARF1 TMEM128 NDUFB2-AS1 INHA DANCR SPSB2 NALF1-IT1 SNRNP40 IRF2BPL GPATCH3 PRSS37 DLEU2L GPR84 TTTY11 SPIN4 SEMA5B GPR37L1 RSPH9
SYNE3 RAB31 SPIN2A HECW1 HRES1 LINC00563 OLR1 MAP10 DLL4 HSPA1B CACNA1G FAM167B SDC1 HECTD4 SSMEM1 POU3F3 CNFN RARRES1 TMEM178B POMT1 ZCCHC8 CBFB MAP3K7 TPX2 GINM1
FGF6 PTTG3P KIR2DS2 SMYD5 NSUN2 PTPN1 ZNF563 OCM2 HSDL1 LINC00327 GLIS3-AS1 PPP1R3E NTAN1 ELF2 HTN3 KCNJ11 PSMG2 ZFP14 RDH12 IRAG1 DEFB105A ADGRB1 TNFSF13 MZT1 SPAG1
EBPL EHMT1 YTHDF2 USP27X-DT C2CD5 PRSS21 BUD23 SPATC1L EIF2A COPZ2 SHISA4 INAFM2 H3C1 LY6H RAC3 GPATCH11 BRDT TNFSF13B MRI1 LHX4-AS1 ERMP1 HILPDA MCEMP1 PCP2 TTC32
PEX3 UCN MORN5 CTDP1 UBE2E2-DT PLAU SLC8A2 GPR65 SERPINE2 RRP7A GPR68 GPT CAMSAP2 CABP1 ZBTB5 TMEM61 SLC47A2 SLC25A38 LINC01393 LINC00473 CLDN16 CHRND FAM171A1 RNF121 MYO1E
CCDC12 CYMP EP300-AS1 DAOA-AS1 STOML3 HBD TPSD1 NR2F1 AFF2 IQCH-AS1 USP16 KCNF1 CDK16 PHYHD1 SSR4P1 C3 NXF1 LINC00115 MAP4K2 TDRD5 CA2 PHETA1 PXT1 CRYBA2 NPIPB5
NAGK NTF4 SLC6A18 FGF3 CES5A ASXL1 DUS3L ZNF143 SENP3 CFAP20 RBMX2 PTCSC1 SLC4A3 CTAGE11P MLNR BCL2L12 MUL1 ALAD TUBA8 TMSB15A LIN54 LUZP2 GP6 TLL1 OLFM4
ZNF709 CENPQ FRMPD1 WDR88 IL17D TIGD5 ELOVL5 LILRA4 ALMS1P1 SDCBP WNT7B ASH2L ISL1 ECHDC3 LINC00632 ZSWIM8-AS1 CCL26 LSM6 PRSS2 ZNF354C CBLN2 HIGD2A CCDC63 PLEKHF1 ZNF646
AMOTL1 EBF4 ADAM3A YARS2 ADIPOR1 TMEM204 HDAC10 DMKN TOGARAM1 LEMD2 TMA16 ATOX1 GREM1 PRR19 ARC CLGN SPATA45 MYOD1 RPA4 KLHL23 KLRC1 GFPT2 IFNL3 CRISP2 PRF1
UQCRFS1 OPRPN SELENOM CINP AMBN ERP44 HYI IGF1 SSX2 MICA CYP20A1 CHCHD2 SLC49A4 NAT10 C1QBP XAB2 TATDN2 CEBPB GPR35 LRFN3 MINAR1 THOC7 TBC1D8 GNG2 FCAR
PROK1 KLK15 OOSP2 RAP1GAP2 SRPX PNPLA7 CABP2 REG3A ARHGEF1 FDX2 GASK1A VWA8 CMTR2 SUV39H2 TMEM38A DYNLT5 LIG4 ZNF286A MAPK3 RIMS4 FAM234A PIP4P2 F11-AS1 PLA2G3 ITK
ODAM EIF2D EXOG TRABD ADCY2 WDR87 LINC00582 PTDSS1 DPY19L2 NOP10 MGMT SOX14 ZNF197 PTS LAMP5 TYW1 CCNG1 RFPL2 TRIM67 HPCAL4 ATG16L2 STK26 KRT23 LINC00574 FNDC3B
BOLA1 CDC42 ZNF804B SLC66A3 UAP1 MOCS3 EGFL6 GOLGA8A SLC9A9 SERPINI2 ZNF417 HYAL2 LRRC31 B4GALNT2 POM121L4P POLR2M LINC00477 OR5V1

Experiment: MYC KD HUMAN GSE5823 CREEDSID GENE 2702 UP
